Zidovudine
Homo sapiens, Enrichr library LINCS L1000 Chem Pert Consensus Sigs

Set type: genes differentially expressed after treatment with a drug or compound
Resource: https://maayanlab.cloud/sigcom-lincs/#/Download

Up-regulated or higher (245):
ABCB1, ACAT1, ACTR2, ADAM12, ADAMTS1, ADD3, ADGRL4, ADH1B, AHR, AK1, ANPEP, APOE, AREG, ASPN, ASRGL1, ASS1, ATP5F1D, BEX4, BHMT2, BICC1, BMP7, C1R, CALD1, CARMIL1, CCL19,
CCL21, CCN1, CCNG1, CD200, CD36, CD52, CD58, CDC42, CDH2, CDK1, CEACAM5, CEBPA, CEMIP, CEP170, CFHR2, CFI, CLCA4, CLDN3, CLDN8, CLEC7A, CLK4, CMPK1, COLEC11, COXFA4L2, CRYAB,
CXCL1, CXCL12, CXCL14, CXCL2, CXCL3, CXCL6, CXCL8, DACH1, DACT1, DCN, DDAH1, DHFR, DIPK1A, DLC1, DOCK4, DSP, EEF1A2, EHD3, ELF5, ELK3, EOGT, EXPH5, F12, F2R, F2RL1,
FABP7, FAP, FAR2, FBLN5, FEN1, FGFBP1, FKBP11, FMO2, FMO3, FOS, FST, FYB1, GABRP, GALNT11, GAMT, GAS1, GGH, GINS1, GMNN, GNAI1, GNAS, GNG11, GOLGA8A, GOLT1B, GPX7,
GREM1, GTPBP8, GYPC, HBD, HCLS1, HEY1, HGF, HLA-DQA1, HMGA1, HMGB2, HOXC4, HSPA2, HTRA1, ID4, IDH2, IFIT5, IGF1, INHBA, ITGA4, ITGBL1, KCNJ2, KHDRBS3, KLF9, KRT23, LAMP5,
LRRC8D, LSM5, LUM, LYN, MAB21L1, MAB21L2, MCM6, MCOLN1, MDFIC, MFAP5, MMP1, MMP3, MOXD1, MRPS35, MYB, MYO1B, NDRG2, NELL2, NETO2, NID1, NID2, NNMT, NPM1, NRCAM, NUP50,
OPHN1, PAK1IP1, PAPSS2, PCLAF, PCNA, PCOLCE, PDCD4, PDGFRA, PELI1, PHYH, PLG, PLIN2, POLE2, POSTN, PPFIBP1, PRKAR2B, PRKCH, PRRX1, PSMB9, PTGES, PTPRE, PTS, PTX3, RARRES2, RBM3,
RBP1, RECK, RELN, RFTN1, RGS4, RHOBTB1, RND3, ROBO1, RRM1, RRM2, RRP12, RTN2, S100A8, SAMSN1, SATB2, SCD5, SCGB1D2, SCGB2A1, SDC1, SDC2, SEMA5A, SERPINE2, SERPINF1, SGK1, SHQ1,
SLC38A2, SLC5A6, SMAD1, SMAGP, SNRPG, SOSTDC1, SPARC, SPON2, SRGN, STAP2, STMN2, SUMO3, TEK, TEX30, TFAP2C, THBS1, THBS2, THY1, TIMP3, TLE4, TMEM131L, TMEM176A, TMEM176B, TMEM47, TMEM50B,
TNFRSF11B, TOP2A, TOR1A, TPM4, TRAF5, TRIP13, TSLIG3A, TSPAN1, TUBB2B, TXNDC9, TYMS, UGT2B28, VCAN, VDR, YWHAE, ZNF331, ZNF544, ZNF665, ZNF91, ZWINT

Down-regulated or lower (243):
ACACA, ACSF2, ACSL1, ADGRG2, ADIRF, AGR2, AHCYL1, AHNAK, AKR1B10, AKR1C1, AKR1C2, AKR1C3, ALDH2, ALOX5, ALOX5AP, AMZ2, ANXA3, AOC3, AP2B1, APOD, ARPP19, ASNS, BAG3, BASP1, BLVRB,
BPI, C2CD2, CALCOCO2, CAPG, CAPN2, CASP10, CAV1, CAV2, CBX7, CCK, CCL8, CCNB2, CD44, CDA, CDIPT, CDKN1A, CEACAM6, CEACAM8, CEBPB, CETN2, CFD, CKB, CLC, CLEC5A, CLGN,
CLIC3, COL4A5, COL4A6, CPA3, CRISP3, CRYBG1, CSGALNACT1, CSNK1D, CSRP1, CTSE, CYBB, CYP4B1, DAXX, DEFA4, DHRS2, DLG5, DLK1, DNAJB1, DNAJB6, DPF2, E2F2, ELANE, ETS2, EXOC7, F3,
FABP4, FAM117A, FBXL12, FGF13, FGFR1, FGFR3, FGR, FLNA, FN1, FNBP1, FZD2, FZD5, G0S2, G6PD, GALNT10, GDF15, GLG1, GLUL, GNA11, GPATCH8, GPRC5A, GREB1, GSTP1, HDAC4, HIC2,
HLA-DMB, HMG20B, HMGCS1, HSPB8, IFI44L, IGF2R, IGFBP5, IMPA2, IQGAP1, IRS1, ITGA3, ITGAM, ITGB1, KANK2, KCNAB1, KDM3B, KIF13B, KLK11, KLK2, KRT81, KYNU, LAMP1, LGALS1, LMO3, LMOD1,
LPCAT1, LPP, LRIG1, LSS, LYPD1, MAGEA3, MAGEA6, MAGEB2, MAGED2, MALL, MEIS1, MGP, MN1, MNAT1, MRPS16, MS4A3, MTUS1, MYH11, MYOF, NACC2, NBL1, NCF2, NKG7, NLRP2, NPTXR,
NPY, NQO1, NR0B1, OLFM4, PAEP, PAPSS1, PBX1, PCDH7, PCDH9, PDGFD, PDZRN4, PFKP, PFN2, PGC, PGD, PIAS1, PIR, PLAGL2, PMEPA1, PPP3CA, PRKCA, PRTN3, PTGS2, PXN, RAB20,
RAB5B, RALB, RALBP1, RCOR1, RERE, RGCC, RNASE1, RNF167, S100A12, S100P, SAT1, SCD, SCGB1A1, SCNN1A, SCPEP1, SEC31A, SERPINI1, SFTPA2, SH3BGRL, SI, SIRT3, SIRT7, SLC14A1, SLC24A3, SLC2A1,
SLC2A5, SLC39A4, SLC7A11, SLC7A5, SLPI, SMTN, SNAP25, SORD, SOX9, SPARCL1, SPINT2, SPP1, SRC, SST, STIP1, STX1A, SULT1A1, SULT1C2, SVIL, TALDO1, TENT5A, TKTL1, TMBIM1, TMEM100, TMEM135,
TMEM164, TMEM255A, TNFAIP2, TNS1, TNS3, TOB1, TPSAB1, TPSB2, TSC22D1, TSPAN8, TTC39A, TUG1, VAMP3, VCL, VEGFA, VWF, WWC3, ZBTB16
